PIK3C2B
Homo sapiens, Harmonizome dataset CM4AI KOLF21J CRISPRi Gene Perturbation Atlas

phosphatidylinositol-4-phosphate 3-kinase, catalytic subunit type 2 beta. The protein encoded by this gene belongs to the phosphoinositide 3-kinase (PI3K) family. PI3-kinases play roles in signaling pathways involved in cell proliferation, oncogenic transformation, cell survival, cell migration, and intracellular protein trafficking. This protein contains a lipid kinase catalytic domain as well as a C-terminal C2 domain, a characteristic of class II PI3-kinases. C2 domains act as calcium-dependent phospholipid binding motifs that mediate translocation of proteins to membranes, and may also mediate protein-protein interactions. The PI3-kinase activity of this protein is sensitive to low nanomolar levels of the inhibitor wortmanin. The C2 domain of this protein was shown to bind phospholipids but not Ca2+, which suggests that this enzyme may function in a calcium-independent manner. [provided by RefSeq, Jul 2008] (NCBI Entrez Gene Database, 5287)

Set type: gene perturbation
Association: gene-gene perturbation associations by differential expression of gene A following perturbation of gene B
Measurement: gene expression by RNA-seq

Increased expression (228):
ZNF436, FGF21, NPAP1, USP26, AKR7L, SERPINA11, FILIP1L, RRAD, CDKN2B, GJB5, UCP1, CEMP1, ZACN, LIPK, OR2A5, LBHD1, FAM153A, P2RY6, KLHL35, GPR6, TPBGL, HRH1, CD6, PAX9, PAX2,
SMIM5, LONRF3, SPINK13, GNRHR, LRRC63, TREML4, B3GNT3, SPHK1, KLLN, GYS2, UGT2B7, HAS1, DMRTC1B, GFAP, NOL3, FOLR3, MUSK, TNFSF10, PECAM1, SLC39A4, SLC39A2, SERF1B, SPACA5, SPMIP1, PCDHGA9,
ZNF726, TRPC7, ASB11, SPRR2F, C20orf202, PROC, TTR, IMPG1, MAGIX, VSIR, LOC122539214, STRIT1, PPIAL4H, IRF2-DT, ZNF593OS, H4C14, H2BW2, GSTT4, KASH5, AJM1, HJV, CLEC6A, OSTN, ZNF572, HAPLN2,
SCRT2, ZIC4, TMEM235, PTP4A1, MEOX1, OLAH, OR2J1, ARL5C, IL6, MYH13, CSAG3, HNF1B, FRK, TAS1R2, TAS1R1, FAM131C, SBSN, NR0B2, ZFP3, PIWIL1, GGT5, GH2, SCT, TAF7L, RANBP3L,
TBXA2R, TTC9B, ANKRD20A1, FBXO40, EPGN, ZNF596, CXCR5, ERICH4, ABCA13, KCNC2, OR9Q1, PMP2, NGB, LRRC46, GFI1B, SHOX2, ERICH3, CHRNA1, HK3, UTS2R, CYP2D6, GSC2, CITED1, C11orf42, PLA2G2A,
MEIS2, CASQ2, SFTA2, TEX29, QRFP, MOS, SLC4A1, TF, IP6K3, NT5C1B, CTSW, SLC38A3, BCL2L15, SEL1L2, SH2D1A, CFP, SLC38A11, ADRA1B, TTC34, AREG, AMDHD1, MYL3, XCR1, APOA1, NLRP6,
GREM1, PADI6, PPP1R3A, BANF2, MAGEA12, SLC22A7, NR4A3, PANO1, TRPM5, SPDEF, CACNA2D4, IL6ST-DT, HACD1, SUSD2, NBPF14, ZFAND3, A1CF, ATF2, RAB5C, GAMT, TTC38, ELN, SYNC, GLCCI1, CDH23,
DBNDD1, TIPE1, PER1, PCDHGA12, PTRH1, DPRX, TECPR1, TMCC1, RAB28, BCAP31, CBLB, TPD52, ATXN2L, SLC26A5, MNS1, JRKL, SPINK6, SLC37A2, ZDHHC11B, KISS1R, UNC13D, GOSR1, CCR10, CRYZL2P-SEC16B, NR4A2,
SMIM10, GRM7, ALKBH3, PHF7, ADI1, SPP1, ZNF680, RPL35, GRID1, REL, IRF2BP1, ZNF786, GOLGA1, MAPRE3, MDK, LRRN3, IL1RAPL1, TRNT1, SLCO4A1, RPS27L, DNAH17, ACTR1B, SHTN1, APOBEC3B, DGKE,
SUB1, MPV17L, CDH24

Decreased expression (100):
- PNMA8C (PNMA family member 8C)
- TRIM41 (tripartite motif containing 41)
- PLEKHB1 (pleckstrin homology domain containing B1)
- C1orf116 (chromosome 1 open reading frame 116)
- GPRASP1 (G protein-coupled receptor associated sorting protein 1)
- SH2D2A (SH2 domain containing 2A)
- SLC60A1 (solute carrier family 60 member 1)
- ARMC9 (armadillo repeat containing 9)
- NHLH1 (nescient helix-loop-helix 1)
- SLC16A6 (solute carrier family 16 member 6)
- OTOA (otoancorin)
- GADL1 (GAD like acidic amino acid decarboxylase 1)
- SEPTIN12 (septin 12)
- TMEM82 (transmembrane protein 82)
- B3GNT4 (UDP-GlcNAc:betaGal beta-1,3-N-acetylglucosaminyltransferase 4)
- ETV2 (ETS variant transcription factor 2)
- CHRNB2 (cholinergic receptor nicotinic beta 2 subunit)
- LRRC55 (leucine rich repeat containing 55)
- SGPP2 (sphingosine-1-phosphate phosphatase 2)
- MBLAC1 (metallo-beta-lactamase domain containing 1)
- CDKL4 (cyclin dependent kinase like 4)
- MIP (major intrinsic protein of lens fiber)
- AXDND1 (axonemal dynein light chain domain containing 1)
- CCR6 (C-C motif chemokine receptor 6)
- POLR2J2 (RNA polymerase II subunit J2)
- IRF4 (interferon regulatory factor 4)
- SPINK1 (serine peptidase inhibitor Kazal type 1)
- CCER2 (coiled-coil glutamate rich protein 2)
- GPR162 (G protein-coupled receptor 162)
- KIF12 (kinesin family member 12)
- MMP3 (matrix metallopeptidase 3)
- PAGE4 (PAGE family member 4)
- AOC3 (amine oxidase copper containing 3)
- TBX1 (T-box transcription factor 1)
- DGAT2 (diacylglycerol O-acyltransferase 2)
- ADAM29 (ADAM metallopeptidase domain 29)
- CHP2 (calcineurin like EF-hand protein 2)
- DLEC1 (DLEC1 cilia and flagella associated protein)
- BHLHA15 (basic helix-loop-helix family member a15)
- CNTD1 (cyclin N-terminal domain containing 1)
- PIN4 (peptidylprolyl cis/trans isomerase, NIMA-interacting 4)
- MCM9 (minichromosome maintenance 9 homologous recombination repair factor)
- TMEM91 (transmembrane protein 91)
- PEX6 (peroxisomal biogenesis factor 6)
- IMPDH1 (inosine monophosphate dehydrogenase 1)
- IFT88 (intraflagellar transport 88)
- FAIM (Fas apoptotic inhibitory molecule)
- CHRDL1 (chordin like 1)
- ADGRG2 (adhesion G protein-coupled receptor G2)
- AMT (aminomethyltransferase)
- IGSF23 (immunoglobulin superfamily member 23)
- GABRB2 (gamma-aminobutyric acid type A receptor subunit beta2)
- DRC3 (dynein regulatory complex subunit 3)
- RABEP1 (rabaptin, RAB GTPase binding effector protein 1)
- ZNF300 (zinc finger protein 300)
- H2BC5 (H2B clustered histone 5)
- SPTBN4 (spectrin beta, non-erythrocytic 4)
- GOLGA4 (golgin A4)
- SNX8 (sorting nexin 8)
- BTRC (beta-transducin repeat containing E3 ubiquitin protein ligase)
- SLC12A5 (solute carrier family 12 member 5)
- CYP1B1 (cytochrome P450 family 1 subfamily B member 1)
- MORC4 (MORC family CW-type zinc finger 4)
- FRY (FRY microtubule binding protein)
- PPP4R2 (protein phosphatase 4 regulatory subunit 2)
- ARRDC4 (arrestin domain containing 4)
- MTG2 (mitochondrial ribosome associated GTPase 2)
- TAS2R4 (taste 2 receptor member 4)
- CDC6 (cell division cycle 6)
- SNCA (synuclein alpha)
- HTR2B (5-hydroxytryptamine receptor 2B)
- NCF2 (neutrophil cytosolic factor 2)
- CALY (calcyon neuron specific vesicular protein)
- BMP4 (bone morphogenetic protein 4)
- NHERF1 (NHERF family PDZ scaffold protein 1)
- THOC5 (THO complex subunit 5)
- POLL (DNA polymerase lambda)
- MED17 (mediator complex subunit 17)
- DDHD2 (DDHD domain containing 2)
- SYTL2 (synaptotagmin like 2)
- HS3ST4 (heparan sulfate-glucosamine 3-sulfotransferase 4)
- PELI2 (pellino E3 ubiquitin protein ligase family member 2)
- BCCIP (BRCA2 and CDKN1A interacting protein)
- MCM4 (minichromosome maintenance complex component 4)
- TXLNG (taxilin gamma)
- HADH (hydroxyacyl-CoA dehydrogenase)
- TUBGCP6 (tubulin gamma complex component 6)
- SATB1 (SATB homeobox 1)
- TMSB15B (thymosin beta 15B)
- BLOC1S3 (biogenesis of lysosomal organelles complex 1 subunit 3)
- SF3B4 (splicing factor 3b subunit 4)
- HIP1 (huntingtin interacting protein 1)
- PHAF1 (phagophore assembly factor 1)
- IQGAP3 (IQ motif containing GTPase activating protein 3)
- KDM4B (lysine demethylase 4B)
- B3GALT4 (beta-1,3-galactosyltransferase 4)
- SELENOF (selenoprotein F)
- HPS5 (HPS5 biogenesis of lysosomal organelles complex 2 subunit 2)
- CADM4 (cell adhesion molecule 4)
- DDX5 (DEAD-box helicase 5)
